Gene list: IGDCC4
Species: Homo sapiens
Database: Harmonizome dataset LINCS L1000 CMAP CRISPR Knockout Consensus Signatures
Description: immunoglobulin superfamily, DCC subclass, member 4.  (NCBI Entrez Gene Database, 57722)
Link: https://ncbi.nlm.nih.gov/gene/57722
Set type: gene perturbation
Association: gene-gene associations by differential expression of gene A following perturbation of gene B
Measurement: gene expression by L1000 assay

Increased expression (250):
TACSTD2, GAPDH, SIK1, LCN2, RNF167, PRPF4, KRT7, SLPI, AQP3, KRT14, CA2, KLK11, TARP, MVP, MT1E, DEFB1, KLK10, PDZK1IP1, MT1F, SGK1, TGFA, CLTB, KYNU, GSTP1, DKK1,
LYPD3, MT1H, CLIC3, MT1HL1, VAMP8, SPRR3, PERP, CDKN1A, S100A8, PTP4A1, IER5, MT1G, SERPINB2, TUFT1, CAPG, GPRC5A, CRYAB, MT1X, KRT5, KRT6A, S100A11, NPIPB3, KRT17, SLC39A8, CSTA,
SCEL, PTPRK, HBD, JMJD6, COG7, HMOX1, HOPX, RAB11FIP1, PTK2B, EZR, NIBAN1, PI3, RHCG, TFPI2, AKR1B10, ATF3, LITAF, HSPA1A, RHOF, CA12, KRT6B, PPP1R15A, TNFAIP3, IL1RN, KRT23,
ARG1, FSCN1, POLR2I, ANXA3, RND3, KCNJ15, WASHC4, H2BC5, MT2A, SPRR2B, F2RL1, KRT16, AHSP, KRT13, SPRR1B, VNN1, LGALS3, CRCT1, ITGA3, DRAM1, MCL1, LBH, DHRS2, EIF5A, POLDIP2,
HAL, HTRA1, TRIM16, NKG7, MAMLD1, FLRT3, S100P, NEAT1, GLDC, ZC3H12A, SLC1A1, INAVA, ALOX5AP, PIK3CD, ECM1, TRIM29, ZMAT3, ALDH8A1, SHROOM2, ZNF185, FOSL2, S100A14, TNFRSF10B, CD59, ZNF91,
RNF125, MMP7, SMURF2, JUNB, DUSP5, AREG, IL32, ZYX, SEL1L3, KAZN, ALDH3B1, PLBD1, MGLL, BLVRB, GALNT7, SLC4A1, FXYD3, IL7R, SPRR1A, CTSD, AMOTL2, TPD52L1, BMP2, ALAS2, FOSL1,
XIC, EIF2S3, GNLY, RFTN1, MYBL1, GLOD4, TNFRSF12A, PTHLH, FTH1, FOLR1, G6PD, LAT2, CXCL2, JUP, SFN, SORL1, GPR137B, CLIP2, SLC6A14, GALNT14, MAP1LC3B, CX3CR1, CITED2, PYCARD, CCND3,
SERPINB1, SFTPD, FOXC1, RRAGD, SPINK2, ZFP36, CCL5, FSTL3, RHOD, BAX, TLK2, S100A12, ATP6AP1, GATAD2A, TMED9, HSPA4L, RETREG3, SDC4, FOSB, GRN, KLF5, ATP6V1D, STK38, ZBED2, ABLIM1,
HOMER3, CD82, FLNA, IGLL1, RUNX3, NRIP3, SOCS2, LAMP1, ALCAM, MICAL1, PLAUR, FCN3, QSOX1, FOXL2, CDCA4, PXDC1, WFDC1, MAFF, NAV2, TGM1, CTSE, RPL36, PPBP, TMEM147, NEDD9,
PLK2, PLEKHB2, DSG1, DNAJB2, RASGRP1, ADGRG6, KLRK1, GDI1, CRNN, NLRP2, TCIM, AMIGO2, MS4A1, PRKCI, LY6D, RCAN1, FGFBP1, TSLIG3A, CLU, KLK13, CTSS, BASP1, STC2, CALML3, IL2RB

Decreased expression (249):
ASPN, SCD, SERPINF1, ADH1B, PLN, AKR1C3, LGR5, PLAT, CD36, SSBP2, TIMP3, KDM5D, CD99, PTGS2, CTSK, DPYSL3, FABP4, PDLIM3, HEPH, G0S2, ASPH, POLE2, COLEC12, COL15A1, IGFBP5,
SPARC, ECM2, DCN, CNN3, GREM1, AEBP1, EIF1AY, RGS5, SEMA3C, HOXC6, GYG2, ZFPM2, TPSAB1, ADIPOQ, C1QTNF3, ITGAE, PRKAR2B, LOX, CYP1B1, CILP, SORBS1, GPC3, LAMA4, OLFM1, COL10A1,
CHN2, PPARG, CLEC2B, COMP, GAS1, NDN, COL3A1, FRZB, ATP1A2, MECOM, TMEM126B, PLSCR4, HMGB1, PCK1, SELENOP, INSIG1, PDGFRL, CDKN2C, SFRP4, PPP1R1A, PLIN1, RPS6KA5, FASN, CEL, NUSAP1,
RPS4Y1, RPA3, NID1, POSTN, PTGIS, CKS1B, HNMT, PGAM1, ADD3, SNAI2, REG3A, KIF20A, CALML4, ENPP2, EMC2, DCLK1, ACSL5, MPPED2, THYN1, UBE2E3, FABP6, PTK2, PKIA, RTN1, CD200,
CHRDL1, STEAP1, SPA17, MXRA8, PSMA2, TGFBI, PCOLCE, PEX2, REG1A, ADGRF5, THBS4, VCAN, GGH, CD209, TCEAL9, AGR2, SPINK1, FABP1, SDC2, IFI16, OLFML2B, LEF1, PPA2, MYH11, TMT1A,
OIP5, MAD2L1, CALD1, ZNF423, IL17RB, SPRY1, APOB, ANK2, TSPAN8, LDB2, NAP1L3, OGN, EVI2A, TOX3, SEMA6A, SPON1, CHN1, GIMAP6, MAP2K6, BEX1, FAM13A, NEK2, PLCB1, TMEM135, MXRA5,
SYNE3, COQ8A, FGL2, HMGB2, CCL8, TSPAN7, HADHA, MAOA, TUBB2B, STMN1, MMP1, PCLAF, COL5A2, NR2F1, NUCKS1, GMFG, NUDT6, MARCKS, PTGER3, PDZRN3, FBXO3, TPPP3, ST18, RAD51AP1, SEC23A,
MERTK, TMEM204, CEP15, TSPAN6, GNA11, IFI44, CHEK2, IL33, NIPSNAP2, RAMP1, MRPL13, APOD, GABRE, PDE10A, CDKN3, TFF3, SLC37A4, EPHB2, FHL1, SERPING1, PRDX2, FGF13, NEK3, COL6A2, APIP,
CP, SKP2, CDH17, ANGPTL2, DHFR, FBLN1, ALG5, RFC4, TRMT5, CUTC, PSMA3, S100B, NINJ2, GINS2, CGRRF1, TRAPPC13, GSPT2, ACYP1, IDH2, SNRNP25, SKIC8, SAP30, ENOPH1, CYTL1, PLA2G2A,
CIDEC, OAS1, HEBP2, MMP11, HDAC4, IL13RA2, CBX1, TMEM47, COMMD10, MFAP5, RBX1, PLOD2, TAGLN, DUT, DAAM2, ZBTB18, AKAP7, DEK, MARCHF1, GCK, NREP, SDHAF3, GCHFR, SMYD3
